GSE115542_5_v_3_digoxin_human (part 2 of 2)
Homo sapiens, Harmonizome dataset RummaGEO Drug Perturbation Signatures

icb 1078mb 18342 control s8 brain group 4 disease state medulloblastoma vs icb 2555mb 21659 digoxin bio s14 brain treat group 3 disease state medulloblastoma (RummaGEO, )

Study: GSE115542
Link: https://rummageo.com/term-search?q=GSE115542
Set type: drug perturbation
Association: gene-drug perturbation associations by differential expression of gene following drug perturbation
Measurement: gene expression by RNA-seq

Decreased expression, continued:
LGR5, MTMR3, ZNF75A, DOLPP1, VASH1, PNMA1, CAMK1D, SMAD1, DUSP16, SOCS4, FGF13, CELF2, ZNF134, PRNP, ZNF597, ZNF107, SEC24D, PCBP4, CRMP1, MAP7D1, GIT1, ARID1A, FEZF1, COL26A1, CNOT9,
R3HDM2, SIN3A, RAI1, KCTD15, SYNE2, DDX5, CAMKK2, ARHGEF40, ARHGAP33, ZNF737, CHL1, NF1, VSTM2B, MFN2, KLC1, CYP7B1, DPY19L1, SALL2, FAM217B, CRACD, RANBP6, EIF3C, ZNF727, HDLBP, KCNB2,
PIGQ, BAZ1B, HIVEP3, RPH3A, FAM168B, MACROH2A2, SHC2, CELF5, CEMIP2, RGS7, POLGARF, NCAPD2, SLC5A3, DDX24, RPS6KA5, MRFAP1L1, ADAMDEC1, CYB5R3, RALGDS, SCG2, SBNO1, CCDC50, TRIM2, SPATA13, NKX6-1,
MECP2, EEA1, DGKB, CLEC4F, SUN2, GRK3, TTC7B, SNX30, RTL5, ZNF629, EIF4E2, GSE1, ASIC1, CLCN3, SH3BP4, FZR1, TMEM245, SHMT2, TP53INP2, PPM1A, PELI2, ZNF778, TMEM175, FGF12, ZNF585B,
PRDM8, SBF1, CACNA1F, MLF2, PACS2, PATZ1, SCAF1, TTYH3, DENND2A, ANKRD18B, RUNDC3B, IGF2BP3, SEPTIN7, CENPE, CLASP2, POU2F1, KIF5C, TBC1D9, YWHAH, SAFB, PHF14, MSI1, FANCA, MOGAT3, KHSRP,
ZXDB, LRP8, DHX15, GPCPD1, SH3GL2, GPATCH8, NAPSA, GALNT14, FUCA2, TRIL, BCL11A, KCNA5, UNC79, WSCD1, FGD1, SGCE, AMER2, RASA3, H2AZ2, ZNF141, POLD1, PRKAR1B, ADAMTS4, ADAM22, GIGYF1,
SLC16A14, PRKCA, KLF12, KBTBD11, THRA, SRRM4, SREBF2, SMC1A, EPHA7, DDX1, PDPK1, PALLD, NCAPH, TLK1, EPB41L1, PTBP2, ARHGAP23, DAGLB, FSTL1, GTPBP1, CARM1, SYNJ2BP, ZNF74, HMSD, UNCX,
CAMSAP1, TUBGCP4, NECTIN1, RANGAP1, CNN3, KIF2A, TTL, REC8, KIT, LENG8, ACSL3, PPFIA3, ZFP14, NAIP, SEPTIN6, FAM117B, FAM168A, ZNF302, PAFAH1B3, OR4N4C, DDX6, DDX23, SUPT6H, TMEM240, NT5DC3,
EGLN2, EPHA8, TBCE, FRYL, B3GALNT2, FOXE3, CRAT, FMNL3, PFKFB3, SON, APOLD1, LYST, EFR3B, USP9X, NFIX, STK17A, CKAP2L, HRK, TCF7L2, LTBP1, ADD2, CSRNP3, RPGRIP1, CDK14, DCAF7,
HERC2, GOLM1, NCS1, XIAP, ACAD11, GDI1, NCOR2, PHACTR1, IRS1, MSL1, C3orf80, ZNF559, ZGLP1, ELAVL4, UPF1, VSTM2A, PDE4B, IQCN, FXYD6-FXYD2, UBE2I, SHF, ZNF100, GPRIN3, PRR36, EIF4G2,
ZKSCAN2, RREB1, LMO1, WDFY3, CENPF, NIM1K, PANK3, DGKD, PRKX, ZNF138, RFX5, DBX1, GAP43, HMGN1, MBTD1, ATP11C, ZNF385D, ZYG11B, ATP13A3, NXN, KCNA1, ZNF275, LSM14B, ATF5, RTN4R,
CECR2, HECTD4, UCP2, LRRC7, SKA2, RUSC2, CASTOR2, LAMA5, GOLGA8B, SV2B, BRD3, AAMP, GFRA1, HSPA4L, ACTN1, ZCCHC14, SPG7, MATCAP1, SETX, NNAT, ZNF219, TAS2R31, CORO2B, EPM2AIP1, ATP2A2,
CFH, DNAJC6, PTPRS, PRCD, SLC35B4, ANKRD11, TMEM97, ARID3C, DUSP3, SMG1, MLLT6, ARL4D, SLC1A2, ACHE, AP2A1, STC2, RNF111, NAB1, RAPGEF1, RELL1, CD200, ZNF536, SESTD1, TMEM233, ATF7IP,
RNF38, AKAP10, PTN, FOXN3, RPL37A, CACNA2D1, DUSP28, NSG1, FHDC1, EPHB2, FAM171A2, CLEC2L, TOMM20, VTCN1, EXPH5, PIK3C2B, TERF2IP, ACER3, SLCO4A1, CACNA2D2, RCCD1, DCAF5, DZIP3, RYR2, KIF5B,
ZC4H2, HPS4, MAPT, FRMD4B, MBTPS2, GRIK5, DOT1L, INPP5F, MAP4K4, STK39, GOLGA8A, PRICKLE4, ROBO3, HOMER2, ZNF555, CXADR, PTPN21, ARL6IP1, PABPC4L, NXPH3, COXFA4L2, MTSS2, PGAP4, MAP4, PRC1,
LEPROT, PPM1F, CDKN2C, GJD3, PTPRR, CDH18, RAD51AP2, FOXK1, TSPAN5, RND3, CSNK1E, PDAP1, CEBPG, AMBRA1, NAV1, KIAA1549L, SPAG9, SLC39A13-AS1, METRN, CTNNBIP1, EPB41, SLC29A4, LOXL3, GPHN, MGAT5,
DSCAM, DOK6, TAL1, PLCH2, B3GAT1, LIFR, DAAM1, KCP, CXXC4, XKR4, EDIL3, JUND, MEGF6, SRRM2, RALYL, NDOR1, NFAT5, MAN2A2, KALRN, ZNF667, PHACTR2, CDKN2D, ZDHHC22, GRIN3A, NIPAL2,
WDR1, ULBP2, PALM, MCL1, ZNF66, OGT, ST8SIA1, ABCA3, MAST2, TMTC2, TRIM36, PLEKHB2, AP1AR, TRIM69, RBFOX2, KMT2D, EEF1A2, RAB11FIP4, MED24, ZNF506, BLTP3B, UBC, ACTR1B, CPLX2, ZFHX3,
DOCK4, MAPK8IP2, SIPA1L1, BLACAT1, RBM34, PCDHB16, MGRN1, RIMKLB, ATPAF1, H2AX, NEUROD1, MTMR1, DDIT4, TSPAN8, LPCAT1, WSB2, TMEM132D, MEX3B, HDGFL3, STRN3, B4GALNT4, ATXN7L3B, NCAM2, NAV2, ZIC1,
TACC3, GPR12, PLAGL1, ARK2C, TTC8, EID1, DLL1, SKIDA1, NUSAP1, MEF2C, BRSK2, PLXNA1, MLLT11, HOOK1, AMFR, ARHGAP42, SMIM43, PDE10A, SPRED1, WNK2, SCAMP5, NRIP1, ASAP2, ZNF83, TRO,
HS6ST1, KLF3, NEUROG2, CHST8, FAM171B, NTPCR, TNRC18, ZNF618, CD9, TSPAN7, SHD, OCRL, GPR137C, KIF1A, ZMIZ2, GLCCI1, B3GALT1, APBA2, GRIA1, MICAL1, SLC7A1, SMIM29, DNMT3A, GNAO1, TRIM71,
GTF3C4, CRTC3, CEP97, ANKRD18A, SPON1, CHD8, PGAP1, TBC1D4, ZC3H7B, KCND3, RHOB, GRIA2, CROCC, CDIP1, DNAJB5, FNBP1, GPRIN1, PRR14, HIP1R, FAM107B, VAT1L, GNAQ, STARD7, PTX4, CCND2,
TCAF1, ZNRF1, MEX3D, HAPSTR1, PEBP1, RTF1, ONECUT2, COXFA4, STK25, LZTS3, GOT2, CKB, RTN1, FEM1B, YPEL2, ZC3H14, ZNF711, ANO8, ATP11A, AEBP1, NRN1, ASF1B, ADARB2, EEF2K, RALGAPA1,
HNRNPA0, YWHAG, XRCC5, RC3H2, LMTK1, COPS7B, DGCR6L, SPATA31H1, DDX17, DCTN5, TLN2, GNB3, TIGAR, SMURF2, GPR137B, C22orf39, TRIM59, MAP3K13, NOPCHAP1, EEIG2, CELF3, AMER3, CDC42EP1, ACTC1, DDAH1,
PLCB1, ZMIZ1, MARF1, SLCO2A1, SLC6A4, ARPP19, EFS, CNTNAP2, PRR12, CAMK2N1, TTBK2, MDK, TOP2B, NTF3, EMID1, LRIG3, TRIB2, NCOA1, TSHZ3, BUB1, SIPA1L3, ABI2, GPSM1, APP, COA6,
PHTF1, POU3F3, SH3GL3, ACIN1, PARP2, GAB2, ATCAY, AIF1L, DPYSL4, HNRNPUL1, NHSL1, KMT5C, TMX4, FLNB, ZFHX4, UBE4B, CLASP1, TH, SMIM10L2B, GRIK1, ZNF92, MEIS3, MOB3C, RCOR1, IGDCC4,
FOSL2, RFX7, CDK5RAP2, KMT2E, HACD3, EPN2, BRIP1, SH3YL1, N4BP1, EOMES, PAG1, ACSL4, HEATR1, GGA1, HOXA5, NRG1, NGRN, RASAL1, AFF3, ARRB1, NCAN, ASTN2, STMN3, SLC30A3, STMN2,
NHLH2, TMED8, MVB12B, LMBR1, NSUN4, NYAP2, ARRDC4, CUX2, ELAVL3, ZNF229, ARHGEF12, POLDIP2, H2BC21, ZIK1, FGF5, CDC42EP4, SCAI, SLC17A6, SIX6, PCDHGA5, SPRY4, ADA2, SLAIN1, ARL4C, MARK4,
IRGQ, DPYSL3, TSHR, IGSF3, DDR1, PTPN11, ZNF333, BICRA, HOXA10, PKD1, MATN4, TUBB2A, GINS2, RBAK-RBAKDN, DDX11, TBL1XR1, SLC6A8, FLNC, SLC2A1, PPM1H, PROC, PRKAR2B, PLXNA3, GPSM2, CNOT1,
SHTN1, SLC4A3, ACLY, ESRRG, EVI5L, POU4F2, IGSF9B, NTSR1, KCTD10, FBLN1, SOX11, EXO1, HOXA6, TBC1D16, IGSF21, CACNG4, GABRG2, HECW2, NHLH1, RBM8A, IGFBPL1, FOXA1, GNG2, BHLHE22, TIMELESS,
MDGA1, MIDEAS, VWA7, SLC25A25, CFAP77, MPHOSPH9, SORCS2, AGAP1, PPP1R9B, MAZ, GRM8, HAUS3, CBX4, CACHD1, XK, DISP2, SINHCAF, TRAK2, HNRNPR, PTPRZ1, HNRNPA3, PHF21B, GOLGA6L10, NSD2, NDUFS1,
PPM1B, PHLDA1, GSG1L, SORT1, BRD7, AQR, HELZ2, ZNF382, SYNPO2, GABRA1, PCDHB9, SMPD3, LURAP1L, TAC4, TARBP1, TAF1C, TRPM3, NAP1L5, YPEL1, ST8SIA4, ST6GAL1, HOXA9, CHD4, PCBP2, LDLR,
NOL4L, AKAP8L, IRF2BP2, HSD11B2, NOVA2, RBFOX3, RBM3, SVOP, ENO2, REV3L, PRDM2, GRK4, CUL3, PRSS12, DTX1, GTSE1, STMN4, FOXM1, PHF19, BIRC5, CHD6, ST8SIA2, MAML2, POGZ, PHF12,
CHML, MTMR6, ANTXR2, SNAPC3, EN2, CDKN1B, PAFAH1B2, USP48, ATP6V0E2, ATRX, DYNLL2, LMO3, MYO5A, CTIF, MAPK1, PPP2R5C, ISM1, RSF1, EME2, LMNB2, SEZ6L, ARHGEF7, G3BP2, ENOX2, PHF2,
MIDN, EVL, TRANK1, BCR, EFCAB14, SULF2, ATN1, NDUFA10, FBXO11, CBLN2, AGAP3, DPP6, MRPS6, VAX2, ZNF664, HNRNPK, RAI14, TAS2R19, IFIT5, PKN3, VPS13C, NLK, SPTAN1, MED13L, ZNF772,
BCOR, BCAT1, BAZ1A, PTPN4, PLD4, CLVS2, BOK, MAGI3, CREB1, PPP1CC, MAP1B, ABHD17B, MTR, SPOCK2, KLHL42, GALNT9, ST8SIA3, GFPT2, LRP3, FOXN4, MPST, TXNIP, SFT2D2, YLPM1, OPN5,
RAB43, PRRC2B, DIRAS1, UNC119, SIM1, MKI67, PTEN, ADAMTS10, SEPTIN3, PTMS, DNAJC5, CALM1, BAG1, BIRC6, ZNF510, ANKRD13A, SRPK2, DYNC1LI2, ROGDI, KLHL9, TUB, PHF6, KBTBD2, MXD1, EPHA4,
ZKSCAN1, RPS6KL1, REPIN1, RSBN1, MAP6, CCNB2, ACKR3, TBC1D30, GLIS2, PLPPR4, ZEB2, TMEM120B, LRRN3, BRD1, FAM20C, AGRN, NTRK2, ZNF189, DPY19L3, RSPRY1, RGS17, MAU2, GABRB2, REEP3, SEMA6A,
PDE1C, EHMT1, NOVA1, ARID2, PXDN, CAMTA1, HDIP1, FBXW2, GNA12, HMGB2, DMXL2, UBQLN2, SPRY2, DCTN1, TNIK, CREBBP, TAOK1, KIF1B, CEP170B, RBM33, SARM1, SHISAL1, PEDS1, SUPT16H, DHRS7,
KCNC2, ZNF721, SCYL2, SMARCB1, ZNF714, CCSAP, GPHRB, CXXC5, LUC7L, COTL1, ZNF804A, PROX1, HERC1, ACTR3B, VPS26B, BRD4, BRSK1, FMNL2, MCM6, GAS2L3, ABCB11, CITED2, BCL2L1, IREB2, WDR76,
TRMU, MRPL42, TTC28, HNRNPUL2, DYRK1A, TFCP2, GPC1, NLGN1, ZNF521, DCX, FREM2, CRAMP1, CAMK4, MBD4, NKAIN3, QTMAN, CAB39, WASF3, POLE, SYN1, KIAA0232, PCGF2, SYT6, VSX2, KANSL1L,
ZNF431, AREL1, C2CD5, SAMD14, DHCR24, SSH2, PLK1, AARS1, PLEKHG4B, DCLK1, TNPO2, KMT2C, NACAD, MTUS1, NREP, C14orf132, FBN1, MYH9, ANK2, SLITRK5, SHANK2, SEMA3B, SMARCA5, B4GALT5, DPEP3,
INO80D, CCDC136, TMEM132B, FOXG1, SPTBN1, JCAD, ZNF142, ISYNA1, LOC107985101, SPECC1, ZDHHC8, MKNK1, RASSF2, SESN3, ILF3, CASD1, DNAAF3, TRPC5, SPRED2, ANKRD53, TAGLN3, KCNB1, RAPGEF2, RELN, PPP1R9A,
ZNF25, CASP3, CADM4, UNC5A, CPSF4, TSC1, RTL8B, PRKD3, JADE1, ROBO1, MAPK8IP3, PIP4K2B, PCDHB10, ADGRG1, ZNF717, PCDH7, PAQR9, MEGF8, CDK16, SETD1A, FGFR1, AKT1, NPPC, SBK1, TICRR,
MYO1B, NDRG2, RIPOR1, ERBB2, PPP3CA, TMPO, BEGAIN, CTBP1, FOXD2, TRIO, CENPI, GRAMD4, ATP2B4, SNRNP200, DTD1, NEUROD4, KPNA2, SYBU, GSPT1, CTDSPL2, PRKAG2, RNF157, CLCN4, SLITRK1, RRM2,
SPIRE1, NSG2, CBX5, ZNF793, PPP6C, TIGD7, TNRC6C, KRR1, SPNS1, UBE3A, PJA1, SPOCK1, TBCD, ZNF608, MXD4, SPTBN2, INKA2, RPS6KB1, SNAPC4, ABCC8, DYNC1H1, TIAM1, TSPAN9, ANKS1B, KCNQ5,
GLRA2, ZNF724, TRIP12, SLCO5A1, CACNG1, SAE1, RTL6, NEUROG1, LCN8, TNRC6B, ELAVL1, MFNG, TBC1D3I, APOL4, ZIC4, RACGAP1, NFIA, LZTS1, CHGB, ZNF426, LDB2, PDXP, SYCP2, IQCJ-SCHIP1, CYP4V2,
AP1M1, INA, RBPJ, SYP, RPSA2, PLXNA2, SSH1, TTF1, CKAP5, RABGAP1, NWD2, PIK3R2, SPECC1L, SNRNP70, MICAL3, SYNGR1, DNMT1, THSD7A, SLC16A7, COL1A1, ULK1, ADGRV1, ARNT2, GIGYF2, ZNF445,
RAPH1, ENC1, NXPH4, GPM6A, HUNK, ZNF268, LOC102724560, TROAP, CACNA1H, ADCYAP1R1, FAM193A, SLC25A23, TMEM163, VPS4A, FGFBP3, NAPB, UNK, ERBB4, FASN, HSPA12A, ZNF736, PRR14L, PI4KA, CYTH2, ABL1,
ARHGEF10L, SLC17A7, TPPP2, PRSS51, DNM1, PCNX1, LANCL1, STOX2, NOX3, MAT2A, AMOTL2, UBAP1, NPTXR, ANKRD44, TBC1D5, SRGAP2, TECPR1, ZNF512B, LANCL2, ARHGEF9, ZNF570, MBTPS1, HOXA7, BARHL1, CELF4,
SLC4A7, ADGRL1, FREM1, NUDT21, CNTLN, CEP128, ZNF578, ZNF84, CRX, GBA2, INSM2, MACF1, TUG1, INAFM2, SYT1, SEPTIN2, TIFA, FGF23, PTBP3, PODN, ULK3, ZNF616, LIMCH1, STMN1, HECTD1,
LUC7L2, WBP11, USP46, SAPCD2, PEX26, TOP3B, SCN3B, PDPR, PCDH17, OBSL1, PABPN1, FBRSL1, KDM2B, DIP2B, SLC16A2, RGMB, RCC2, ZNF253, TPI1, NCAPG2, MAPK7, PLCG1, E2F1, POM121, KIRREL1,
C7orf33, BMPR2, METTL22, ASS1, TRUB1, MSLN, DNAJA4, NDE1, AVL9, ZNF462, EXOSC6, MAP3K1, SDC3, BACH2, PYGL, CCDC149, CPE, GRK2, GTF2IRD2B, MARCKSL1, HNRNPAB, COL6A1, CDC42EP3, KDM4B, UBE2R2,
SMARCE1, ZFP30, RNF144A, SLC6A3, CERK, SACS, TMOD2, HDAC9, OTUD4, KDM5C, ZGRF1, NACC1, SUGP2, FKBP8, MBD6, DDX39A, TANC2, INSM1, TAFA5, HCN2, HIPK2, PIK3R3, ACAP3, SP4, BASP1,
NID2, ARF6, PAK4, CLIP2, PIGS, ADCY1, PCGF3, AMPD2, ZNF609, ASB1, ERLN, ULK2, GPR162, NETO2, LIMK1, CEMIP, PRRT2, STON2, PUM2, HNRNPC, RHBDL3, ZKSCAN7, SNCAIP, CRCP, CASK,
XRCC2, EP300, LHX4, GNB5, ATG4D, DBNDD1, NDST1, NUP50, ERC1, ITSN1, KMT2A, PICK1, SET, MED12, CYGB, LRRC38, POTEB3, CTNND2, VWA5A, KIDINS220, PSD2, PRXL2B, ETV4, ZNF710, MTF2,
PSIP1, PPP1R26, SHANK1, LSM14A, ZC3H18, DLGAP1, TCF20, USP5, MPP2, GREB1, KCNQ2, ZNF362, STRN4, BRF1, TSPAN3, RASSF4, FBXW8, TMEM33, CALB2, DBN1, NLGN4X, ZNRF4, NUDT4, TM6SF2, PEG10,
LRRC8A, HMX1, RAB30, PROCA1, POTEF, DPYSL5, CCNA2, SHC4, CCDC88B, MTSS1, LGI2, GSK3B, LBX1, KIF18B, STXBP1, CLTB, ALDH3A2, PTPRN2, TOP2A, MAL2, AGFG1, SLC25A29, MRAS, ALDH1L2, PCDHGB7,
PELI1, TUBB3, DUSP8, FAM149A, CRKL, PPDPF, ATP9A, DAPK1, SGTA, KLHL7, AFAP1, ZNF423, TERF1, MTURN, RLIM, CMPK1, SMARCA4, AFDN, ENTHD1, ANKRD50, DDX3X, SDCCAG8, CSPG5, LPIN2, NIPA1,
MYEF2, SETBP1, EIF4G3, ADAMTS18, CAMKV, DLGAP5, ZNF91, GDAP1L1, FKTN, CIC, ZNF132, PPL, MSL3B, ZNF776, ZXDA, TRIM9, ZNF649, GPC2, ATXN2L, KATNB1, ZBTB46, WSCD2, RABL6, NBAS, ZNF681,
IDH1, TAS2R30, HPCAL1, ST18, ATRNL1, CDK5R1, NTRK3, IGDCC3, STX1B, NPRL2, SF3A2, MYCBP2, TMEM114, LGALSL, TAFA1, TENM1, PCDHB3, ZNF385B, KCNK3, ARHGEF3, GNB1, DCP2, SERP2, PKM, METAP2,
TUBB2B, CD2BP2, KREMEN1, UHRF1, KLF7, ATP2B1, HRH3, CENPU, CHTF18, TUBB4B, CYLD, MCF2L, JUP, ABR, ASNS, ZNF300, EPN1, PDZD4, HOXA3, BACE1, TXNDC16, AGO1, ARHGDIA, TMTC4, KANSL1,
YARS1, BTBD8, SUZ12, DCUN1D2, GGPS1, MTA1, LRRC4B, SUMO1, CCDC85C, PPP2R1A, FBXL20, MYBL2, SHC3, CS, ATP1A3, JPT1, UBE2E3, ZNF562, NSMF, PLPPR3, C1orf21, SPINT2, MTCL2, CCDC188, MCM7,
GADD45G, SLC38A1, MAPK6, OGA, CENPA, STIL, ALG10B, PTGFRN, AQP3, TBX2, CCDC88A, DEPDC1, CDK6, ST6GALNAC5, RNASE1, CAMK2N2, C4orf46, MPV17L, SPRY1, PTPRU, RHOT2, UBE2S, CSK, SPEG, MTMR4,
DHDDS, EZH2, SBSPON, RMND5A, DST, ZNF316, CPLX3, ZFTA, TGFBI, MAPK10, ARID4B, CSNK1G2, CLSTN1, PPFIBP1, MORC3, PRR11, RAB6B, BRWD1, FYCO1, TBC1D1, BAZ2B, LHX1, SPAG5, SLC16A3, SCLT1
